Organism: Mus musculus
Source: Enrichr library RNAseq Automatic GEO Signatures Mouse
Set type: genes differentially expressed between conditions of a GEO RNA-seq study

Up-regulated or higher (250):
Abhd4, Abtb3, Acsbg1, Acss1, Adarb2, Adcyap1r1, Adhfe1, Akr1c18, Aldh1a2, Aldh1l1, Aldoc, Ankrd6, Anln, Apod, Apoe, Appl2, Arhgap24, Arhgef10, Arhgef6, Arx, Atp1a2, B3gat2, Btbd3, Ca2, Hpca,
Calb1, Cald1, Camk2n1, Carhsp1, Cat, Cbs, Ccdc88a, Ccni, Chrm2, Cldn11, Coq5, Cpm, Cpne2, Cpne4, Cpne9, Creb5, Crhbp, Cryab, Csrp1, Ctss, Cux1, Cux2, Cxcl14, Daam2, Dact2,
Ddah1, Ddit4l, Dlg2, Dlx1, Dock1, Dock10, Dusp10, Efhd1, Egln3, Epc2, Eps15, Eps8, Erbb4, Erbin, Ermn, Etnppl, Eya4, Ezr, Fa2h, Fam107a, Fam124a, Fam163a, Fam181b, Fgf1, Fgfr2,
Gab1, Gad1, Gad2, Galnt6, Garem2, Gfap, Gja1, Gjc3, Glrx, Glul, Gnal, Gnb4, Gng2, Gng4, Gpr37, Gpr37l1, Gpr88, Gstm1, Hapln1, Hepacam, Htr3a, Ifit3b, Igsf11, Il33, Inpp4b,
Insyn1, Irs4, Kcnc1, Kcnc2, Kcnip1, Kcnip2, Kcnj10, Kcnj16, Kcnk2, Kcnv1, Kit, Klhl13, Lap3, Lbh, Lcat, Lhx6, Maf, Mafb, Mal, Maml2, Mapk4, Megf10, Mlf2, Mme, Mphosph10,
Mrpl4, Mag, Mtcl2, Myrf, Nacc2, Nat1, Nectin3, Neto2, Neu4, Nfe2l2, Nherf1, Npas1, Cnp, Npy, Nr2e1, Nr2f2, Nr4a2, Nudt9, Nwd1, Nxph1, Olig1, Olig2, Oprk1, Paics, Papss2,
Pcdhb8, Pcdhga2, Pcp4l1, Pde4b, Pde5a, Pde7b, Pde8b, Pdk4, Pdzrn3, Phgdh, Pik3cg, Plaat3, Pld5, Plekhb1, Plekhh1, Plp1, Plpp3, Plxnb3, Pnoc, Pnp, Ppfia1, Ppp1r3c, Prdx6, Prelid3a, Prex2,
Prox1, Psat1, Ptgds, Pthlh, Pygm, Qki, Rab15, Rab3b, Rasgrf2, Rassf2, Rbms3, Rcan3, Rerg, Rftn2, Rfx4, Rgs10, Rgs12, Rgs8, Rhog, Rims3, Rnd2, Rorb, Rpp25, S100a1, Sema3a,
Sema5b, Senp6, Serpinb9, Sh3gl3, Slc13a3, Slc1a3, Slc25a18, Slc32a1, Slc4a4, Slc6a1, Smim10l1, Sox10, Sox6, Sp8, Sp9, Spock3, Sst, Stard8, Steap2, Surf2, Synpr, Tac2, Tafa2, Tfdp1, Th,
Thsd7a, Tmem278, Tmem63a, Tmie, Tnfaip8l3, Trf, Trps1, Trpt1, Tshz1, Tspan2, Tst, Tuba8, Tubb2b, Ubash3b, Ube2q1, Unc5d, Usp54, Vegfb, Vip, Whrn, Wscd1, Zcchc24, Zfhx4, Zfp521, Zfp536

Down-regulated or lower (250):
A930004D18Rik, Abcg1, Adam15, Adcyap1, Adgrb2, Adgrl4, Adra1b, Adra1d, Agfg1, Ahdc1, Ajm1, Alkbh5, Ap2a1, Arhgap12, Arl5b, Arpc4, Asb4, Atg7, Atic, Atp6v0c, Atp6v0c-ps2, B4galt3, Bcap29, Bcl11b, Bcl6,
Bhlhe40, Bpnt1, C2cd4c, Cacng8, Cbx4, Cbx6, Ccdc6, Cd83, Cdipt, Cdkn1a, Cers1, Chrm4, Chtf8, Ckmt1, Clk1, Cnot3, Comt, Coq10b, Cotl1, Cpa6, Crip2, Crkl, Ctla2b, Cuedc2, Cxcl12,
Cyb561, Cyyr1, Ddx17, Dhx30, Dhx37, Dnah8, Dnajb5, Doc2a, Dpf1, Dpysl3, Drc2, Dusp3, Dusp6, Eef1a2, Eefsec, Egr1, Egr2, Egr3, Egr4, Eif3k, Enc1, Erf, Ets1, Ets2, Etv1,
Etv3, Etv5, Extl1, Fam20a, Fam219a, Fanci, Fbxl18, Fkbp8, Flywch1, Fos, Fosb, Fosl2, Foxf2, Foxo6, Fubp1, Fus, Gba1, Gch1, Gm12696, Gm13889, Gm29216, Gm3883, Gmps, Gpc1, H1f3,
H1f4, H2ac15, H2ax, H2bc24, H2bc7, Hes1, Hk1, Hmgb1, Hmgcr, Hspa8, Ier5l, Insm1, Insyn2a, Ints7, Iqsec2, Irf2bpl, Junb, Jund, Kcng1, Kdelr2, Khsrp, Kif26a, Klf10, Klf2, Klhl1,
Klhl11, Ksr1, Lars2, Lef1, Lmna, Lmtk3, Lnx2, Lratd2, Luc7l, Ly6c1, Lypd1, Lypla2, Lzts1, Map1lc3a, Mdh2, Mdm4-ps, Mib1, Midn, Mn1, Mpzl3, Myef2, Naf1, Ncs1, Ndufv1, Nedd9,
Arc, Nolc1, Nos1ap, Npr3, Nr4a3, Sf1, Nsg1, Nt5dc3, Nudt21, Numbl, Nvl, Ociad1, Pcbp1, Pcf11, Pcyox1, Pdia4, Pgls, Pglyrp1, Pim3, Plk2, Pmaip1, Poldip3, Pou3f1, Prkag2, Prkcb,
Rab11b-ps2, Rap1gap, Raver1, Rbm14, Rbm15, Rbm39, Rbm5, Rcor2, Repin1, Rin1, Rnasek, Rpl8, Rspo2, Rsrp1, Rtn4rl2, Sap30, Scand1, Scn2b, Selenoi, Sema6b, Sf3a2, Sf3b1, Sfpq, Sh3rf1, She,
Slc16a1, Slc2a8, Slc36a1, Slc6a7, Slc7a4, Snhg11, Snupn, Sod2, Sox8, Spns1, Spr, Spty2d1, Sstr1, Sstr4, St6galnac5, Stk38l, Svop, Tbc1d13, Tmbim6, Tmem132a, Tmem181b-ps, Tmem200c, Tmem41a, Tmem59l, Tmem91,
Trank1, Trib1, Tro, Trpc4, Ttll7, Tubb3, Ubc, Vegfd, Vstm2l, Wdr1, Wnt7b, Yeats2, Yif1b, Zbtb45, Zfp1009, Zfp189, Zfp319, Zfp329, Zfp444, Zfp668, Zfp703, Zfp850, Zfp874b, Zswim1, Zxda

Gene list: Regeneration Transcriptome Corticospinal Neurons GSE126957 1
Study: GSE126957
